Organism: Homo sapiens
Source: Enrichr library LINCS L1000 Chem Pert
Set type: genes differentially expressed after treatment with a drug or compound
Resource: https://clue.io/

Up-regulated or higher (89):
- A2M (alpha-2-macroglobulin)
- ADGRA3 (adhesion G protein-coupled receptor A3)
- ALOX5 (arachidonate 5-lipoxygenase)
- ANGPTL2 (angiopoietin like 2)
- ARHGEF3 (Rho guanine nucleotide exchange factor 3)
- ARL4C (ARF like GTPase 4C)
- BHLHE40 (basic helix-loop-helix family member e40)
- BMP2 (bone morphogenetic protein 2)
- C1orf116 (chromosome 1 open reading frame 116)
- CA2 (carbonic anhydrase 2)
- CADM1 (cell adhesion molecule 1)
- CHI3L1 (chitinase 3 like 1)
- CLIC5 (CLIC family member 5)
- COLEC12 (collectin subfamily member 12)
- CPE (carboxypeptidase E)
- CSF1R (colony stimulating factor 1 receptor)
- CXADR (CXADR cell adhesion molecule)
- CXCL14 (C-X-C motif chemokine ligand 14)
- CXCR4 (C-X-C motif chemokine receptor 4)
- DARS1 (aspartyl-tRNA synthetase 1)
- DOK5 (docking protein 5)
- DUSP4 (dual specificity phosphatase 4)
- EGR1 (early growth response 1)
- EMX2 (empty spiracles homeobox 2)
- ESR1 (estrogen receptor 1)
- F13A1 (coagulation factor XIII A chain)
- FAP (fibroblast activation protein alpha)
- FAS (Fas cell surface death receptor)
- FCGR2B (Fc gamma receptor IIb)
- FMOD (fibromodulin)
- FZD1 (frizzled class receptor 1)
- FZD10 (frizzled class receptor 10)
- FZD5 (frizzled class receptor 5)
- FZD7 (frizzled class receptor 7)
- GAB2 (GRB2 associated binding protein 2)
- GBP2 (guanylate binding protein 2)
- GHR (growth hormone receptor)
- GPM6B (glycoprotein M6B)
- GPNMB (glycoprotein nmb)
- GPR37 (G protein-coupled receptor 37)
- GUCY1A1 (guanylate cyclase 1 soluble subunit alpha 1)
- H2BC5 (H2B clustered histone 5)
- HK2 (hexokinase 2)
- HSPD1 (heat shock protein family D (Hsp60) member 1)
- HTR2B (5-hydroxytryptamine receptor 2B)
- IGF1 (insulin like growth factor 1)
- IL1R2 (interleukin 1 receptor type 2)
- KIF5C (kinesin family member 5C)
- KLK10 (kallikrein related peptidase 10)
- LEF1 (lymphoid enhancer binding factor 1)
- LPL (lipoprotein lipase)
- LUM (lumican)
- LY6E (lymphocyte antigen 6 family member E)
- MAPKAPK5 (MAPK activated protein kinase 5)
- MDFIC (MyoD family inhibitor domain containing)
- MMP13 (matrix metallopeptidase 13)
- MXRA5 (matrix remodeling associated 5)
- NMU (neuromedin U)
- NXN (nucleoredoxin)
- PCOLCE (procollagen C-endopeptidase enhancer)
- PMAIP1 (phorbol-12-myristate-13-acetate-induced protein 1)
- PPL (periplakin)
- PRDX6 (peroxiredoxin 6)
- PTP4A3 (protein tyrosine phosphatase 4A3)
- PTPRO (protein tyrosine phosphatase receptor type O)
- RBBP6 (RB binding protein 6, ubiquitin ligase)
- RBP1 (retinol binding protein 1)
- RETREG1 (reticulophagy regulator 1)
- RSL1D1 (ribosomal L1 domain containing 1)
- RUNX1 (RUNX family transcription factor 1)
- S100A8 (S100 calcium binding protein A8)
- SEMA6A (semaphorin 6A)
- SERPINF1 (serpin family F member 1)
- SLC1A3 (solute carrier family 1 member 3)
- SLC39A8 (solute carrier family 39 member 8)
- SLIT2 (slit guidance ligand 2)
- SLN (sarcolipin)
- SOX4 (SRY-box transcription factor 4)
- SPARCL1 (SPARC like 1)
- SPON1 (spondin 1)
- TDO2 (tryptophan 2,3-dioxygenase)
- TGFB3 (transforming growth factor beta 3)
- TLE1 (TLE family member 1, transcriptional corepressor)
- TMEM70 (transmembrane protein 70)
- TNFRSF21 (TNF receptor superfamily member 21)
- TNNC1 (troponin C1, slow skeletal and cardiac type)
- TRPS1 (transcriptional repressor GATA binding 1)
- TWIST1 (twist family bHLH transcription factor 1)
- VSIG4 (V-set and immunoglobulin domain containing 4)

Down-regulated or lower (110):
- ABL1 (ABL proto-oncogene 1, non-receptor tyrosine kinase)
- ACAT2 (acetyl-CoA acetyltransferase 2)
- AKT3 (AKT serine/threonine kinase 3)
- ANXA6 (annexin A6)
- APOD (apolipoprotein D)
- APOH (apolipoprotein H)
- ATP1B1 (ATPase Na+/K+ transporting subunit beta 1)
- AXL (AXL receptor tyrosine kinase)
- BASP1 (brain abundant membrane attached signal protein 1)
- CBR3 (carbonyl reductase 3)
- CCN1 (cellular communication network factor 1)
- CCN2 (cellular communication network factor 2)
- CD59 (CD59 molecule (CD59 blood group))
- CDC42 (cell division cycle 42)
- CNN1 (calponin 1)
- CNN3 (calponin 3)
- CRIM1 (cysteine rich transmembrane BMP regulator 1)
- CSGALNACT1 (chondroitin sulfate N-acetylgalactosaminyltransferase 1)
- CSRP1 (cysteine and glycine rich protein 1)
- CXCL12 (C-X-C motif chemokine ligand 12)
- CXCL8 (C-X-C motif chemokine ligand 8)
- CYP51A1 (cytochrome P450 family 51 subfamily A member 1)
- DEPP1 (DEPP autophagy regulator 1)
- DKK1 (dickkopf Wnt signaling pathway inhibitor 1)
- EDN1 (endothelin 1)
- EFEMP1 (EGF-like fibulin extracellular matrix protein 1)
- FDFT1 (farnesyl-diphosphate farnesyltransferase 1)
- FXYD3 (FXYD domain containing ion transport regulator 3)
- GABARAPL1 (GABA type A receptor associated protein like 1)
- GADD45B (growth arrest and DNA damage inducible beta)
- GATM (glycine amidinotransferase)
- GLIPR1 (GLI pathogenesis related 1)
- GNG12 (G protein subunit gamma 12)
- GSDME (gasdermin E)
- GTPBP8 (GTP binding protein 8)
- HBB (hemoglobin subunit beta)
- HES1 (hes family bHLH transcription factor 1)
- HMGCS1 (3-hydroxy-3-methylglutaryl-CoA synthase 1)
- HOXC6 (homeobox C6)
- HSPA1A (heat shock protein family A (Hsp70) member 1A)
- IGFBP2 (insulin like growth factor binding protein 2)
- IGFBP7 (insulin like growth factor binding protein 7)
- IGHD (immunoglobulin heavy constant delta)
- IL6ST (interleukin 6 cytokine family signal transducer)
- INHBA (inhibin subunit beta A)
- ITGBL1 (integrin subunit beta like 1)
- JCHAIN (joining chain of multimeric IgA and IgM)
- KLF2 (KLF transcription factor 2)
- KRT14 (keratin 14)
- KRT17 (keratin 17)
- KRT5 (keratin 5)
- KRT6B (keratin 6B)
- KRT7 (keratin 7)
- LBH (LBH regulator of Wnt signaling pathway)
- LTBP2 (latent transforming growth factor beta binding protein 2)
- MAP7 (microtubule associated protein 7)
- MARCKS (myristoylated alanine rich protein kinase C substrate)
- MCAM (melanoma cell adhesion molecule)
- MT1E (metallothionein 1E)
- MYLK (myosin light chain kinase)
- NQO1 (NAD(P)H quinone dehydrogenase 1)
- NTRK2 (neurotrophic receptor tyrosine kinase 2)
- NTS (neurotensin)
- OLFM4 (olfactomedin 4)
- OXTR (oxytocin receptor)
- PDCD4 (programmed cell death 4)
- PDE4B (phosphodiesterase 4B)
- PEG10 (paternally expressed 10)
- PIP (prolactin induced protein)
- PLAC8 (placenta associated 8)
- PLAT (plasminogen activator, tissue type)
- PLCB4 (phospholipase C beta 4)
- PON3 (paraoxonase 3)
- PRDX1 (peroxiredoxin 1)
- PRKCA (protein kinase C alpha)
- PRSS23 (serine protease 23)
- PTX3 (pentraxin 3)
- PXDC1 (PX domain containing 1)
- RAB3B (RAB3B, member RAS oncogene family)
- S100P (S100 calcium binding protein P)
- SCPEP1 (serine carboxypeptidase 1)
- SERPINB2 (serpin family B member 2)
- SERPINB9 (serpin family B member 9)
- SERPINE1 (serpin family E member 1)
- SGK1 (serum/glucocorticoid regulated kinase 1)
- SIX2 (SIX homeobox 2)
- SLC1A1 (solute carrier family 1 member 1)
- SLC1A4 (solute carrier family 1 member 4)
- SMAD3 (SMAD family member 3)
- SMURF2 (SMAD specific E3 ubiquitin protein ligase 2)
- SPTBN1 (spectrin beta, non-erythrocytic 1)
- SRGN (serglycin)
- STAT1 (signal transducer and activator of transcription 1)
- TAGLN (transgelin)
- TCN1 (transcobalamin 1)
- TFPI (tissue factor pathway inhibitor)
- TGFB1I1 (transforming growth factor beta 1 induced transcript 1)
- TM4SF1 (transmembrane 4 L six family member 1)
- TMEM255A (transmembrane protein 255A)
- TMEM50A (transmembrane protein 50A)
- TNFAIP3 (TNF alpha induced protein 3)
- TPM1 (tropomyosin 1)
- TPM2 (tropomyosin 2)
- TXNRD1 (thioredoxin reductase 1)
- UAP1 (UDP-N-acetylglucosamine pyrophosphorylase 1)
- UCHL1 (ubiquitin C-terminal hydrolase L1)
- UGDH (UDP-glucose 6-dehydrogenase)
- VAMP1 (vesicle associated membrane protein 1)
- VEGFC (vascular endothelial growth factor C)
- ZW10 (zw10 kinetochore protein)

Set: LJP006 HS578T 24H-KIN001-043-3.33
